EIF2AK1 knockdown 96h A375
Homo sapiens, Enrichr library L1000 Kinase and GPCR Perturbations

Set type: genes differentially expressed after knockdown, knockout, mutation or overexpression of the named gene
Resource: https://clue.io/

Up-regulated or higher (300):
ACTL7B, ADAM20, ADAM30, ADAMTS6, ADAMTSL2, ADCY10, ADCYAP1R1, ADRA1A, AGPAT4, AGTR2, AKAP4, AKIRIN2-AS1, ALDOAP2, AMELY, AOC4P, ARHGAP28, ARMC6, ART1, ATP1B4, ATP8B2, ATXN8OS, AVPR1A, B3GALT5, B4GALT7, BPNT1,
BTBD7, BTG4, C13ORF41, CABP5, CACNA1G, CACNG1, CADPS, CAPN15, CCDC28B, CCIN, CD28, CDK10, CFAP410, CFTR, CHRNB3, CHRNE, CLDN9, CMKLR1, CNPY4, COL11A2, COPE, CRIP1, CRX, CRYGA, CSF2,
CSH1, CSH2, CSHL1, CTAGE1, CYLC1, CYLC2, CYP2C19, CYP2W1, DCLK2, DDR1-DT, DELEC1, DIAPH2-AS1, DIAPH3, DNAAF8, DRICH1, E2F2, ELAC1, EPPIN, ETV3, EVI5, F2RL3, FAM66D, FASLG, FBXO4, FBXO40,
FCGR1A, FGF23, FN3K, FOXP3, FSCN3, FSHB, FZD9, FZR1, G6PC2, GDF11, GGA2, GH2, GLI1, GLP1R, GMEB2, GP5, GPR32, GPR50, GRIN2B, GRIP1, GRM1, GRM6, GTPBP10, GUCY1A2, GUCY2F,
HAND2, HCN2, HECW1, HIF3A, HNF1A, HNF4A, HNF4G, HNRNPA3P1, HNRNPUL2, HRH4, HTR1E, HTR4, HUNK, IAPP, ICOSLG, ID2B, IFNA10, IFNA14, IFNA16, IFNA2, IFNA6, IFNA7, IGH, IGHV5-78, KCNA4,
KCNAB3, KCNJ5, KERA, KIAA0509, KIF25-AS1, KIF5C, KIR2DL1, KIR2DL2, KIR2DS2, KIR2DS3, KIR3DL1, KIR3DL3, KIT, KLF17P1, KLHL22, KRT3, KRT38, KSR1, LCOR, LINC00474, LINC00588, LINC00652, LINC00837, LINC01711, LOC100130331,
LOC100287483, LRIT1, LUZP1, MADD, MAGEB4, MAP2K7, MAPRE3, MATN1, MC1R, MCF2, MEOX2, MLL4, MMP27, MOGAT2, MR1, MS4A5, MTUS2, MUC1, MUC8, MVD, MYH15, MYO3A, MYOG, N4BP3, NACA2,
NAGLU, NCLN, NENF, NEUROG3, NIN, NMBR, NOS2, NPY6RP, NUDT7, OGG1, OR12D3, OR2B2, OR2H2, OR2W1, OR52A1, OR7C1, OR7C2, OR7E19P, OSBPL7, P2RX3, P3H3, PCDHB8, PCDHGB6, PCDHGC3, PDE12,
PDE3A, PDX1, PGK2, PHF2, PHLPP2, PIN1P1, PKDREJ, POFUT2, POU6F1, PPARA, PPARD, PPBPP2, PRDM5, PRKACA, PRKACG, PRKG1, PRO2012, PRPS1L1, PSG2, PYHIN1, RAB2A, RASA3, RBMXL2, RBMY2FP, RFX3,
RGS6, RNF17, RNF2, RNLS, ROS1, RPL23AP53, RPL7, RPS15, RSPH6A, RSU1, SBF1, SCUBE3, SDK2, SEMA3D, SFRP5, SGCD, SH3PXD2A, SHCBP1L, SHISAL1, SIK2, SIM1, SIX5, SLC2A11, SLC2A4, SLC8A1,
SLITRK2, SMC1A, SMG5, SMIM2, SMO, SOX14, SPACA1, SPAG7, SPATA31C2, SPATA31F2P, SPATS2L, SRCAP, SSTR5, STAMBPL1, TAAR2, TAAR5, TACR3, TAS2R14, TAS2R8, TAS2R9, TBX1, TBX4, TBX5, TBX6, TCF3,
TCL6, TCP11, TDRD1, THAP3, TMPRSS15, TNFRSF9, TNFSF18, TNMD, TRAV8-3, TRBV10-2, UBQLN3, VAV2, VN1R1, VPS53, WDR33, WNT8B, WRNIP1, WSCD2, YIPF2, ZFPL1, ZNF154, ZNF221, ZNF224, ZNF385D, ZSCAN2

Down-regulated or lower (300):
CYB5R4, RPS6, TAT, MAPK8, CHRNA4, STEEP1, RPS24, NRL, EXOSC7, RARB, TRMT61B, RABGGTA, STAG2, CADM3, NOL12, TRMT44, PHLDA3, FRS3, HSPBAP1, KLHL18, KLK13, C8A, CEBPB, SIRT5, RPL37,
FFAR3, ATP6V0B, ATXN3, RNF10, ARL4A, ZNF442, MAST1, FAM234B, KPNA6, PCDHGA8, RPS18, PRRG2, EDRF1, NUP50, RPS29, EDA2R, KCNA2, L3MBTL1, PRKAA2, LIPC, MIR622, ZNF778, NFRKB, DHX29, CA5A,
ZNF839, ZNF638, PPIEL, GCKR, GRK3, ZBTB5, RPL39, KLHL11, LYL1, LAMTOR5, YY1, C8G, GPD2, RPS4X, RPL41, KIDINS220, ASGR1, ZHX3, DSCC1, PAFAH1B2, CNR1, NDST3, PIK3C2G, EPHA5, MAP3K12,
CD33, SLC5A4, ATP6V0A2, BTBD18, CCDC87, RPL32, PPP2CB, ZNF208, STAU1, EEF2KMT, ARHGAP1, ZSWIM1, GRIA1, LOC100287590, MCHR1, KIF24, TAL1, RRH, RNF39, EMILIN2, VPS41, POLDIP3, MFAP3, CDK2, ZMYM3,
KCNMB3, ITIH2, ABCB11, KCNC4, LCMT2, COASY, TRIM68, CRYBA1, TMSB10, EEF1E1, GP6, CCAR2, KCNE2, SPIDR, CELF1, PDIA2, DGUOK, IP6K2, EEF1A1, LRRC3, LINC02249, LENEP, PTPN1, MAGIX, HTR1B,
IRX4, WIPI2, DHX57, CEP68, PHACTR4, BEND5, ZNF3, KDM4A, PRKCG, LRRC41, USP53, ZNF205-AS1, LOC100507164, MTERF4, EZH1, SLC45A2, TP73, OR7E24, ADARB2, DOCK9, FTL, SCNN1D, ADGRE2, CBL, ARHGEF5,
TFR2, CCL16, LMTK2, HTR1D, CSNK1A1, C11orf58, NTN1, LDAH, PTPRJ, SPAST, DGCR5, CPN2, POU3F3, RUNX2, CISD1, CPN1, MEGF9, STAMBP, CLTA, TESPA1, NOL10, PAX7, STAM2, LOC100272228, BLTP1,
ATG3, UROD, GPR45, CSF2RA, RPS23, DDO, HAO1, RNF8, ITGB1, BEST1, AZGP1P1, ZMYM4, RXFP3, SOX18, SPG21, TSG101, TSPY1, AKAP10, EXOC1, DHODH, HSD17B10, ZNF79, ACVR1B, MMP20, ETV6,
RPS13, USP22, RAP2B, SLC9A7, RGS14, ACSM1, SEMA6A, LRRC61, ZNF324, SPATA1, ZNF32, NEK3, ZBTB3, UPK3A, LOC155060, RPLP0, SOX21, FSCN2, MYT1, SLC12A6, ATG2B, LRAT, SLC19A4P, EFCAB11, FAM86C1P,
CR1, FSTL4, NLRX1, COX8A, PCMT1, ARFGEF1, LIN7B, SLCO1B1, TNNI3K, IFT25, OTC, CNGA1, SHMT1, ATG2A, MOSPD2, FRMD8, RGR, CEP41, SIRT4, INTS15, H4C7, RFX1, TF, MAT1A, AKAP5,
CRYAA, AGFG1, VENTX, PTCH2, UBE2K, KLK14, RNF111, ASMTL-AS1, THAP9, PRKAG2, SLC18A3, MTNR1B, DHRS7B, NHLH1, PHAF1, TEC, DGCR6L, SAA3P, PPIL6, GPLD1, NT5M, PPP4R2, MASP2, YIPF4, H4C4,
ONECUT1, AMBP, H2BC15, AKR1C4, RPLP1, SMARCAL1, MKLN1, AP1M2, FBXO7, UGT2B15, PCDHGA1, CAPN11, KLHL12, RPS12, ABCB7, GRM7, MYO7B, TAPT1, LLPH, MRPL41, LINC03124, MSL2, H3C8, TECPR2, ZKSCAN3
